FMLP
Homo sapiens, PTMsigDB

Category: sites that change under a treatment, curated by PhosphoSitePlus

Proteins with sites that go up (4):
- AKT1 (AKT serine/threonine kinase 1): S473 up; T308 up; PMID 11359783, 14530366, 11042204, 17339610, 11583116
- MAPK14 (mitogen-activated protein kinase 14): T180 up; Y182 up; PMID 14530366, 17339610
- NCF1 (neutrophil cytosolic factor 1): S345 up; PMID 16778989, 8089108
- PLA2G4A (phospholipase A2 group IVA): S505 up; PMID 14530366, 11737068
